LJP006 HS578T 24H-sorafenib-10
Homo sapiens, Enrichr library LINCS L1000 Chem Pert

Set type: genes differentially expressed after treatment with a drug or compound
Resource: https://clue.io/

Up-regulated or higher (72):
ANK2, ASNS, ASPN, CARS1, CBS, CCL8, CCND2, CD163, CD24, CDC25B, CFD, CHAC1, COL14A1, CPA3, CXCL11, DCN, DKK3, DSP, EFEMP1, EIF2S3, EPB41L4B, ESRP1, ETHE1, FBLN1, FBLN5,
GSE1, HGF, HMGN4, HMOX1, HOOK2, HOPX, HOXA5, ID1, IDO1, IGHM, ITPR3, JAG1, KRT19, LTBP1, MAN1A1, METTL5, MT1F, MYO6, NEBL, NFIL3, NRCAM, NUDT3, NUPR1, OBSL1, OGT,
OPTN, PAN2, PCK2, PDGFRA, PEG10, PHYH, PROM1, PSMB9, PTN, PTP4A3, PTPN13, S100A14, SELENOP, SNHG32, SPINK2, SRPX, STEAP3, TPD52L1, TRIB3, TSC22D3, UBE2L6, XPOT

Down-regulated or lower (63):
- ABLIM1 (actin binding LIM protein 1)
- ACAT2 (acetyl-CoA acetyltransferase 2)
- ALDH1A3 (aldehyde dehydrogenase 1 family member A3)
- BNIP3 (BCL2 interacting protein 3)
- CCNE2 (cyclin E2)
- CDC25A (cell division cycle 25A)
- CDC6 (cell division cycle 6)
- CDKN1A (cyclin dependent kinase inhibitor 1A)
- CITED2 (Cbp/p300 interacting transactivator with ED-rich tail 2)
- CLU (clusterin)
- CST6 (cystatin E/M)
- CXCL2 (C-X-C motif chemokine ligand 2)
- CXCL8 (C-X-C motif chemokine ligand 8)
- CYP1B1 (cytochrome P450 family 1 subfamily B member 1)
- CYP51A1 (cytochrome P450 family 51 subfamily A member 1)
- DAAM1 (dishevelled associated activator of morphogenesis 1)
- DHCR24 (24-dehydrocholesterol reductase)
- DHCR7 (7-dehydrocholesterol reductase)
- DTL (denticleless E3 ubiquitin protein ligase adapter)
- EBP (EBP cholestenol delta-isomerase)
- EPB41L3 (erythrocyte membrane protein band 4.1 like 3)
- ERG28 (ergosterol biosynthesis 28 homolog)
- EZR (ezrin)
- FADS1 (fatty acid desaturase 1)
- FADS2 (fatty acid desaturase 2)
- FASN (fatty acid synthase)
- FDPS (farnesyl diphosphate synthase)
- FEN1 (flap structure-specific endonuclease 1)
- FZD7 (frizzled class receptor 7)
- GATM (glycine amidinotransferase)
- GPRC5A (G protein-coupled receptor class C group 5 member A)
- GSTM3 (glutathione S-transferase mu 3)
- H2AZ2 (H2A.Z variant histone 2)
- HMGCR (3-hydroxy-3-methylglutaryl-CoA reductase)
- HMGCS1 (3-hydroxy-3-methylglutaryl-CoA synthase 1)
- IDI1 (isopentenyl-diphosphate delta isomerase 1)
- IER3 (immediate early response 3)
- IL7R (interleukin 7 receptor)
- INSIG1 (insulin induced gene 1)
- LDLR (low density lipoprotein receptor)
- LYN (LYN proto-oncogene, Src family tyrosine kinase)
- LYPD1 (LY6/PLAUR domain containing 1)
- MARCKS (myristoylated alanine rich protein kinase C substrate)
- MSMO1 (methylsterol monooxygenase 1)
- PARP2 (poly(ADP-ribose) polymerase 2)
- PRKACB (protein kinase cAMP-activated catalytic subunit beta)
- PRPF4 (pre-mRNA splicing tri-snRNP complex factor PRPF4)
- RCBTB2 (RCC1 and BTB domain containing protein 2)
- RDH11 (retinol dehydrogenase 11)
- RPL37A (ribosomal protein L37a)
- SC5D (sterol-C5-desaturase)
- SGK1 (serum/glucocorticoid regulated kinase 1)
- SHCBP1 (SHC binding and spindle associated 1)
- SPP1 (secreted phosphoprotein 1)
- SQLE (squalene epoxidase)
- TIPARP (TCDD inducible poly(ADP-ribose) polymerase)
- TMEM97 (transmembrane protein 97)
- TNFAIP3 (TNF alpha induced protein 3)
- TSC22D2 (TSC22 domain family member 2)
- TUBB4B (tubulin beta 4B class IVb)
- UGDH (UDP-glucose 6-dehydrogenase)
- ZBTB18 (zinc finger and BTB domain containing 18)
- ZFP36L1 (ZFP36 like 1 zinc finger CCCH-type)
